Bisoprolol (hemifumarate)_A549
Homo sapiens, Harmonizome dataset Tahoe Therapeutics Tahoe 100M Perturbation Atlas

Bisoprolol (hemifumarate) perturbation in A549 cell line (Tahoe Therapeutics)

Set type: drug perturbation
Association: gene-drug perturbation associations by differential expression of gene following drug perturbation
Measurement: gene expression by RNA-seq

Increased expression (100):
PDE4D IGFBP3 AKAP12 EFNA5 DOCK5 GRB10 THSD4 CA12 VIM EGFR PITPNC1 NDRG1 MCL1 PDE10A FLNB FNDC3B IGFBP4 AUTS2 MAML3 MYO1E EHBP1 CD55 PKM ITGA2 LIMCH1
BASP1 RNF213 GPRC5A PRKCA CYP24A1 ASPH STC1 ABCC3 PAPPA ANXA4 UACA ZMYND8 RIN2 PARD3 CSGALNACT1 AXL IGFBP1 AKR1C2 NRG1 AHNAK EXT1 ZFHX3 ZBTB20 SLC35F3 KRT81
ZFP36L1 TPM1 PTPRM AGAP1 FTH1 MAP1B SIPA1L3 SPTBN1 POTEF TGM2 TMSB10 ASAP1 TBC1D8 TANC2 MYADM PSD3 RAD51B TPM4 TNS1 ALCAM SHANK2 CUX1 ALDH1A1 NPAS2 LOXL2
PYGL LAMA5 EPAS1 DCBLD2 HIP1 ABTB3 LDHA LPP TNS3 PDLIM5 KCNMA1 EIF2AK2 VCL CCDC88A DAPK1 HSP90AA1 NFAT5 ST6GAL2 MACF1 ATP1B1 MYO10 RAI14 GNPDA1 MSN S100A6

Decreased expression (100):
- MT2A (metallothionein 2A)
- FTL (ferritin light chain)
- KCTD9 (potassium channel tetramerization domain containing 9)
- RPL26 (ribosomal protein L26)
- RPS19 (ribosomal protein S19)
- RPLP1 (ribosomal protein lateral stalk subunit P1)
- GOLGA4 (golgin A4)
- VEZT (vezatin, adherens junctions transmembrane protein)
- NAP1L1 (nucleosome assembly protein 1 like 1)
- RPL13A (ribosomal protein L13a)
- RB1CC1 (RB1 inducible coiled-coil 1)
- TRIO (trio Rho guanine nucleotide exchange factor)
- RPL12 (ribosomal protein L12)
- COXFA4L3 (cytochrome c oxidase associated subunit FA4L3)
- RPL23 (ribosomal protein L23)
- TAF1D (TATA-box binding protein associated factor, RNA polymerase I subunit D)
- KDM3A (lysine demethylase 3A)
- WDR43 (WD repeat domain 43)
- SPAG9 (sperm associated antigen 9)
- NCOA7 (nuclear receptor coactivator 7)
- ARL6IP1 (ARL6 interacting reticulophagy regulator 1)
- USP9X (ubiquitin specific peptidase 9 X-linked)
- RPS3 (ribosomal protein S3)
- RPL37A (ribosomal protein L37a)
- COG5 (component of oligomeric golgi complex 5)
- RPS8 (ribosomal protein S8)
- OGA (O-GlcNAcase)
- NPM1 (nucleophosmin 1)
- BMAL2 (basic helix-loop-helix ARNT like 2)
- BDP1 (BDP1 general transcription factor IIIB subunit)
- TRA2A (transformer 2 alpha homolog)
- MORF4L2 (mortality factor 4 like 2)
- POLR2A (RNA polymerase II subunit A)
- TCERG1 (transcription elongation regulator 1)
- YBX3 (Y-box binding protein 3)
- CEP95 (centrosomal protein 95)
- PTMA (prothymosin alpha)
- LDHB (lactate dehydrogenase B)
- MDM2 (MDM2 proto-oncogene)
- ABL2 (ABL proto-oncogene 2, non-receptor tyrosine kinase)
- NAMPT (nicotinamide phosphoribosyltransferase)
- CA8 (carbonic anhydrase 8 (inactive))
- UBR5 (ubiquitin protein ligase E3 component n-recognin 5)
- PALM2AKAP2 (PALM2 and AKAP2 fusion)
- RPL9 (ribosomal protein L9)
- RPS4X (ribosomal protein S4 X-linked)
- NOP58 (NOP58 ribonucleoprotein)
- ZC3H15 (zinc finger CCCH-type containing 15)
- TRPM7 (transient receptor potential cation channel subfamily M member 7)
- WDR45B (WD repeat domain 45B)
- HSPD1 (heat shock protein family D (Hsp60) member 1)
- RACK1 (receptor for activated C kinase 1)
- OLA1 (Obg like ATPase 1)
- RBM39 (RNA binding motif protein 39)
- RPL19 (ribosomal protein L19)
- WRN (WRN RecQ like helicase)
- DNAJC25 (DnaJ heat shock protein family (Hsp40) member C25)
- GAPDH (glyceraldehyde-3-phosphate dehydrogenase)
- USP15 (ubiquitin specific peptidase 15)
- EMSY (EMSY transcriptional repressor, BRCA2 interacting)
- NUP58 (nucleoporin 58)
- CLINT1 (clathrin interactor 1)
- PPM1D (protein phosphatase, Mg2+/Mn2+ dependent 1D)
- RPS6 (ribosomal protein S6)
- ANKRD33B (ankyrin repeat domain 33B)
- MIS18BP1 (MIS18 binding protein 1)
- FBXL2 (F-box and leucine rich repeat protein 2)
- MATR3 (matrin 3)
- TNFRSF10D (TNF receptor superfamily member 10d)
- ANLN (anillin, actin binding protein)
- SERPINE1 (serpin family E member 1)
- PAN3 (poly(A) specific ribonuclease subunit PAN3)
- RPL7 (ribosomal protein L7)
- HELZ (helicase with zinc finger)
- CHD7 (chromodomain helicase DNA binding protein 7)
- NME2 (NME/NM23 nucleoside diphosphate kinase 2)
- SMURF2 (SMAD specific E3 ubiquitin protein ligase 2)
- CABIN1 (calcineurin binding protein 1)
- EML4 (EMAP like 4)
- RPL30 (ribosomal protein L30)
- USP3 (ubiquitin specific peptidase 3)
- TAX1BP1 (Tax1 binding protein 1)
- TPR (translocated promoter region, nuclear basket protein)
- FAR1 (fatty acyl-CoA reductase 1)
- SEC31A (SEC31 homolog A, COPII component)
- HSP90AB1 (heat shock protein 90 alpha family class B member 1)
- TTC17 (tetratricopeptide repeat domain 17)
- YBX1 (Y-box binding protein 1)
- RBM25 (RNA binding motif protein 25)
- SEC23IP (SEC23 interacting protein)
- MAPK8 (mitogen-activated protein kinase 8)
- SUCO (SUN domain containing ossification factor)
- PSME4 (proteasome activator subunit 4)
- RPL11 (ribosomal protein L11)
- IFRD1 (interferon related developmental regulator 1)
- PUM2 (pumilio RNA binding family member 2)
- RPL18 (ribosomal protein L18)
- HERC1 (HECT and RLD domain containing E3 ubiquitin protein ligase family member 1)
- RARS1 (arginyl-tRNA synthetase 1)
- DDX5 (DEAD-box helicase 5)
